CPC018 A549 6H-BRD-A40431293-10.0
Homo sapiens, Enrichr library LINCS L1000 Chem Pert

Set type: genes differentially expressed after treatment with a drug or compound
Resource: https://clue.io/

Up-regulated or higher (127):
- HSP90B1 (heat shock protein 90 beta family member 1)
- IFNGR1 (interferon gamma receptor 1)
- RPL23AP7 (ribosomal protein L23a pseudogene 7)
- HNRNPA3 (heterogeneous nuclear ribonucleoprotein A3)
- INF2 (inverted formin 2)
- AAGAB (alpha and gamma adaptin binding protein)
- CEP104 (centrosomal protein 104)
- TM4SF1 (transmembrane 4 L six family member 1)
- UBR7 (ubiquitin protein ligase E3 component n-recognin 7)
- ARHGEF3 (Rho guanine nucleotide exchange factor 3)
- HUNK (hormonally up-regulated Neu-associated kinase)
- MNAT1 (MNAT1 component of CDK activating kinase)
- ITGA5 (integrin subunit alpha 5)
- EPOR (erythropoietin receptor)
- LMO4 (LIM domain only 4)
- COL4A3 (collagen type IV alpha 3 chain)
- FOXN1 (forkhead box N1)
- DLD (dihydrolipoamide dehydrogenase)
- ZNF586 (zinc finger protein 586)
- NOS3 (nitric oxide synthase 3)
- MEIS3P1 (Meis homeobox 3 pseudogene 1)
- PKP3 (plakophilin 3)
- FGFR1 (fibroblast growth factor receptor 1)
- HLF (HLF transcription factor, PAR bZIP family member)
- INTS1 (integrator complex subunit 1)
- CPD (carboxypeptidase D)
- HSPH1 (heat shock protein family H (Hsp110) member 1)
- CFH (complement factor H)
- BSPRY (B-box and SPRY domain containing)
- PRDM2 (PR/SET domain 2)
- ITPR1 (inositol 1,4,5-trisphosphate receptor type 1)
- APBA1 (amyloid beta precursor protein binding family A member 1)
- SLC14A2 (solute carrier family 14 member 2)
- DMWD (DM1 locus, WD repeat containing)
- AP2S1 (adaptor related protein complex 2 subunit sigma 1)
- TCAF1 (TRPM8 channel associated factor 1)
- HSPA1L (heat shock protein family A (Hsp70) member 1 like)
- MTMR7 (myotubularin related protein 7)
- DOCK9 (dedicator of cytokinesis 9)
- XK (X-linked Kx blood group antigen, Kell and VPS13A binding protein)
- ERLIN1 (ER lipid raft associated 1)
- OR10J1 (olfactory receptor family 10 subfamily J member 1)
- UBQLN2 (ubiquilin 2)
- ST8SIA3 (ST8 alpha-N-acetyl-neuraminide alpha-2,8-sialyltransferase 3)
- PTMA (prothymosin alpha)
- H3C11 (H3 clustered histone 11)
- IGHM (immunoglobulin heavy constant mu)
- ISYNA1 (inositol-3-phosphate synthase 1)
- TJAP1 (tight junction associated protein 1)
- LOX (lysyl oxidase)
- ASPN (asporin)
- PHGDH (phosphoglycerate dehydrogenase)
- KIF5C (kinesin family member 5C)
- PKLR (pyruvate kinase L/R)
- KNL1 (kinetochore scaffold 1)
- NREP (neuronal regeneration related protein)
- HTR5A (5-hydroxytryptamine receptor 5A)
- ARIH1 (ariadne RBR E3 ubiquitin protein ligase 1)
- ADH5 (alcohol dehydrogenase 5 (class III), chi polypeptide)
- CCL25 (C-C motif chemokine ligand 25)
- TRIM13 (tripartite motif containing 13)
- CCND1 (cyclin D1)
- APOE (apolipoprotein E)
- ERG (ETS transcription factor ERG)
- GRID2 (glutamate ionotropic receptor delta type subunit 2)
- ACTG1 (actin gamma 1)
- CEP72 (centrosomal protein 72)
- ZNF329 (zinc finger protein 329)
- DDX28 (DEAD-box helicase 28)
- FBXL12 (F-box and leucine rich repeat protein 12)
- MAP2K2 (mitogen-activated protein kinase kinase 2)
- PTK2B (protein tyrosine kinase 2 beta)
- BAX (BCL2 associated X, apoptosis regulator)
- NPHP4 (nephrocystin 4)
- ITGA4 (integrin subunit alpha 4)
- PPP1R14B (protein phosphatase 1 regulatory inhibitor subunit 14B)
- CASP1 (caspase 1)
- PRCP (prolylcarboxypeptidase)
- NOX4 (NADPH oxidase 4)
- NBR1 (NBR1 autophagy cargo receptor)
- CNMD (chondromodulin)
- OAT (ornithine aminotransferase)
- NUSAP1 (nucleolar and spindle associated protein 1)
- STIMATE (STIM activating enhancer)
- ZKSCAN5 (zinc finger with KRAB and SCAN domains 5)
- NCK2 (NCK adaptor protein 2)
- SIRT3 (sirtuin 3)
- CYP51A1 (cytochrome P450 family 51 subfamily A member 1)
- AFF1 (ALF transcription elongation factor 1)
- MT1G (metallothionein 1G)
- DICER1 (dicer 1, ribonuclease III)
- ANP32A (acidic nuclear phosphoprotein 32 family member A)
- B9D2 (B9 domain containing 2)
- CRTAP (cartilage associated protein)
- GULP1 (GULP PTB domain containing engulfment adaptor 1)
- WSB2 (WD repeat and SOCS box containing 2)
- C11orf71 (chromosome 11 open reading frame 71)
- C5 (complement C5)
- YIPF1 (Yip1 domain family member 1)
- PLXNB2 (plexin B2)
- CCDC59 (coiled-coil domain containing 59)
- DDX19A (DEAD-box helicase 19A)
- NCR3 (natural cytotoxicity triggering receptor 3)
- NR0B2 (nuclear receptor subfamily 0 group B member 2)
- NPRL3 (NPR3 like, GATOR1 complex subunit)
- RTN3 (reticulon 3)
- BTF3P11 (basic transcription factor 3 pseudogene 11)
- DLEC1 (DLEC1 cilia and flagella associated protein)
- CD40 (CD40 molecule)
- PODNL1 (podocan like 1)
- WNT7A (Wnt family member 7A)
- BEX4 (brain expressed X-linked 4)
- ADCYAP1 (adenylate cyclase activating polypeptide 1)
- IGFBP1 (insulin like growth factor binding protein 1)
- KCNMA1 (potassium calcium-activated channel subfamily M alpha 1)
- OGFOD1 (2-oxoglutarate and iron dependent oxygenase domain containing 1)
- CTBP2 (C-terminal binding protein 2)
- RPL18 (ribosomal protein L18)
- ALDH1A3 (aldehyde dehydrogenase 1 family member A3)
- ACO2 (aconitase 2)
- ING1 (inhibitor of growth family member 1)
- TAF4 (TATA-box binding protein associated factor 4)
- IRS4 (insulin receptor substrate 4)
- PPP2R5D (protein phosphatase 2 regulatory subunit B'delta)
- DVL1 (dishevelled segment polarity protein 1)
- MPC2 (mitochondrial pyruvate carrier 2)
- FNBP1 (formin binding protein 1)

Down-regulated or lower (60):
- ACSBG1 (acyl-CoA synthetase bubblegum family member 1)
- CLN3 (CLN3 lysosomal/endosomal transmembrane protein, battenin)
- ZNF821 (zinc finger protein 821)
- METTL4 (methyltransferase 4, N6-adenosine)
- CHD3 (chromodomain helicase DNA binding protein 3)
- RAB27A (RAB27A, member RAS oncogene family)
- CASP3 (caspase 3)
- ADGRE5 (adhesion G protein-coupled receptor E5)
- EIF4EBP1 (eukaryotic translation initiation factor 4E binding protein 1)
- USP14 (ubiquitin specific peptidase 14)
- CASP10 (caspase 10)
- POP4 (POP4 ribonuclease P/MRP subunit)
- BLOC1S1 (biogenesis of lysosomal organelles complex 1 subunit 1)
- B3GALT1 (beta-1,3-galactosyltransferase 1)
- ABCC8 (ATP binding cassette subfamily C member 8)
- CHN2 (chimerin 2)
- BNC2 (basonuclin zinc finger protein 2)
- RBMX (RNA binding motif protein X-linked)
- CRB1 (crumbs cell polarity complex component 1)
- PGM1 (phosphoglucomutase 1)
- BRF2 (BRF2 general transcription factor IIIB subunit)
- PIK3R4 (phosphoinositide-3-kinase regulatory subunit 4)
- ASXL2 (ASXL transcriptional regulator 2)
- DRD1 (dopamine receptor D1)
- EGFR (epidermal growth factor receptor)
- NOC2L (NOC2 like nucleolar associated transcriptional repressor)
- CCL5 (C-C motif chemokine ligand 5)
- EYA2 (EYA transcriptional coactivator and phosphatase 2)
- CAPZA1 (capping actin protein of muscle Z-line subunit alpha 1)
- ADCK2 (aarF domain containing kinase 2)
- MRPL19 (mitochondrial ribosomal protein L19)
- FDFT1 (farnesyl-diphosphate farnesyltransferase 1)
- APBB2 (amyloid beta precursor protein binding family B member 2)
- CDKN1C (cyclin dependent kinase inhibitor 1C)
- MROH9 (maestro heat like repeat family member 9)
- KCND3 (potassium voltage-gated channel subfamily D member 3)
- ELK4 (ETS transcription factor ELK4)
- DAXX (death domain associated protein)
- SGF29 (SAGA complex associated factor 29)
- STAT5B (signal transducer and activator of transcription 5B)
- RPS16 (ribosomal protein S16)
- ARAP2 (ArfGAP with RhoGAP domain, ankyrin repeat and PH domain 2)
- CCDC33 (coiled-coil domain containing 33)
- HESX1 (HESX homeobox 1)
- ECPAS (Ecm29 proteasome adaptor and scaffold)
- FKBP4 (FKBP prolyl isomerase 4)
- BIN1 (bridging integrator 1)
- ESRRA (estrogen related receptor alpha)
- JMJD6 (jumonji domain containing 6, arginine demethylase and lysine hydroxylase)
- OXCT1 (3-oxoacid CoA-transferase 1)
- RAC2 (Rac family small GTPase 2)
- EHMT1 (euchromatic histone lysine methyltransferase 1)
- GAR1 (GAR1 ribonucleoprotein)
- HSF1 (heat shock transcription factor 1)
- RPAP1 (RNA polymerase II associated protein 1)
- IL6 (interleukin 6)
- DCK (deoxycytidine kinase)
- GPAA1 (glycosylphosphatidylinositol anchor attachment 1)
- DSP (desmoplakin)
- EGLN1 (egl-9 family hypoxia inducible factor 1)
